Set: LJP006 HEPG2 24H-QL-XII-47-1.11
Species: Homo sapiens
Database: Enrichr library LINCS L1000 Chem Pert
Set type: genes differentially expressed after treatment with a drug or compound
Resource: https://clue.io/

Up-regulated or higher (134):
ABCC3 ABHD4 ADM ADORA2B AGO2 AKR1B10 ALDH1A3 ALDH3A1 ANXA1 AREG ARL4A ATF1 ATF3 BCL10 BRD2 BTBD1 BTG1 BTG3 CAB39 CAPN2 CCN1 CCT6A CDCP1 CHI3L1 CHIC2
CLEC2B CTSL CXCL13 CXCL14 CYP1A1 CYP1B1 DDX21 DNAJC2 DNMBP DNTTIP2 DPH2 DUSP1 EGFR EIF2S1 EMP1 EPAS1 EREG F2RL1 F3 FHL2 FJX1 FNTA FOSL1 FOXO1 FOXO3
GABPB1 GEM GPRC5A GRB10 HOPX HTATIP2 IFRD1 IGHM INPP1 ISG20 ITGA6 KCMF1 KCTD5 KLF10 KPNA4 KYNU LDHB LHFPL2 LIMS1 LPP LRP10 MAFF MAFG MBNL1 MCL1
MICAL2 MIR22HG MMP3 MMP9 MSLN MT1H MT1X NOP16 NQO1 NRP1 NUP58 ODC1 PALLD PDGFA PFKP PHLDA1 PLEK2 POLD4 PRPF40A PSMD9 PTHLH RAB4A RAI14 RBM34 RGCC
RIOK3 RND3 SAT1 SEH1L SERPINE1 SLC35F2 SMAD3 SNAI2 SOX4 SOX9 SQSTM1 STX1A SWAP70 TENT5A THBD TIPARP TM4SF1 TNFRSF12A TNPO1 TOMM34 TRIB2 TSC22D2 TUBB2A TUT7 TXNRD1
UBR4 UFM1 UPP1 UTP14A VPS37B WDR1 WDR43 WSB2 YRDC

Down-regulated or lower (219):
DMD, CBS, IGLL3P, COL3A1, NEDD9, SCD, CCNG1, DCXR, LIPA, C4BPA, COBLL1, WFS1, ABCC6, PDIA3, CES3, HMGCS1, FDFT1, HNMT, UGT2B28, CPS1, PLCXD1, DAG1, TF, SESN1, SLC39A14,
PSME1, JCHAIN, AGT, RNASE4, CCL20, CADM1, TUBB, ERBB3, HSPA1A, THBS2, TM7SF2, DHCR7, MCM3, MATN2, MAP2K6, GLUD1, CAMK2N1, CALB1, AFP, HSP90B1, ALB, RARRES2, CHEK2, SKP2, OLFM4,
SELENBP1, SERPINA6, OLFML3, ITIH2, IGL, TSPAN7, TMT1A, HACD3, PEG3, PHGDH, NME4, TMEM97, ELP1, IFI6, CSTA, CDKN2C, PAH, ABCA8, B3GNT1, LIG1, EMP2, GBA3, IFITM3, BDH2, HBB,
IFI44L, SGK1, MCM5, NTRK2, FBLN1, MYH10, TPM1, ACAT2, SORL1, IFITM2, APOH, TGFBR3, MAGED1, GYG2, MAL, AHSG, CPB1, SDC2, HADH, HCAR3, CYB5A, SERPINA7, PCP4, PDZK1, IDH1,
DNAJC12, CPVL, HSPB1, CAT, COL1A2, DEFB1, NELL2, DDIT4, TMEM14A, PON3, CETN2, TYMS, TNFSF10, LGALS3BP, CLIC4, PPP1R3C, PCLAF, CALU, CEBPA, TK1, LYZ, NIPSNAP1, DHRS2, PSIP1, PDIA4,
IGSF1, ENPP2, NREP, GALNT12, DHCR24, FGB, C5, AMBP, RGS1, C1orf115, PROS1, FCGRT, ADD3, QPRT, PSAT1, PRKAR2B, MAN1A1, KDELR3, ABCG2, SPP1, HSPA2, SERPINE2, TSPAN6, CRYAB, FGA,
DAPK1, HSD17B4, SULT1A1, CTSH, ALDOC, EPHX2, MSMO1, TMSB15A, FDPS, SNHG14, SERPIND1, SERPINA1, PDIA6, SEPHS2, KAZN, DEPTOR, CFI, PECR, HSPA8, GATM, SERPINA5, DBI, CLIC3, DPYSL2, DNTT,
MAGEH1, P4HB, SALL2, ABAT, DCN, CHGB, EIF4EBP1, WNT5A, PSAP, CELSR2, IFIT1, S100A4, SLCO4C1, OBSL1, FABP1, MME, MGAT4A, EVL, TUSC3, ITM2C, IFI44, CXCL12, STMN1, HMGA2, SCGB1D2,
ALOX5AP, C14orf132, MX1, UGT2A3, EBP, MAOB, ADI1, TBC1D9, PEBP1, NUCB2, GDPD5, DIXDC1, RBPMS, PRUNE2, CSRP1, PAFAH1B3, IFITM1, SLC25A1, IMPA2
